CPC013 PC3 6H-s1093-10.0
Homo sapiens, Enrichr library LINCS L1000 Chem Pert

Set type: genes differentially expressed after treatment with a drug or compound
Resource: https://clue.io/

Up-regulated or higher (19):
CRY2, SLC27A3, CGGBP1, CDHR1, DBH, EIF4B, BNC2, RANBP9, GNAI3, ADM, NOS3, DNTTIP2, ASB4, PTK2B, ASRGL1, KCNQ1, EDA, ADH5, LRPAP1

Down-regulated or lower (10):
CCND3 CYP51A1 PPP6R1 COL18A1 BTBD7 HTR5A EGLN1 DRAM1 MAPKAPK2 ADAMTS7
